Organism: Homo sapiens
Source: Enrichr library LINCS L1000 Chem Pert
Set type: genes differentially expressed after treatment with a drug or compound
Resource: https://clue.io/

Up-regulated or higher (97):
ACTG1, HLA-DRA, IL6ST, AP1S1, AK2, DIPK1A, TCP11L1, C2CD5, MIS18A, FXN, PPP2R5D, SLC29A1, GAPDH, CCND2, CD3E, CEP85, NR1H2, BMP8A, ATRAID, TMEM230, DSP, CDHR1, TGM2, CD33, BAHCC1,
BNC2, GYS1, TANK, FAM234B, DKK3, ADH5, CASKIN2, PIP4K2A, TOR1A, CLN3, CALCRL, RAD50, OSM, FAM13B, CTRB2, AGPAT1, CDC14B, CDT1, ATP11A, HAVCR1, CCL25, CLN5, CDH3, WFDC8, GNA11,
DECR2, ANP32A, ASRGL1, ASMTL-AS1, CCNC, COPS8, KDM4B, ENPP1, CRB1, RRP8, GREM2, APEH, BAZ2A, FBXO9, RPAP1, NTRK2, SHB, ARAP2, APMAP, ACLY, DRD2, FAM168A, PAGR1, TRIM13, DTL,
FOXC2, PDE4DIP, ARNT2, IGHM, ELK4, TJP1, GAL3ST1, WASHC3, LOX, CBLL1, CHML, TBC1D1, DTNA, ADAM17, PTN, EMX1, IFNGR1, CAT, IL16, ATP6V0E1, TRIB3, COPS7B

Down-regulated or lower (62):
ADGRE5, AKR7A3, APBB2, APOC4, APRT, ARID3B, ASGR2, BATF, BAZ2A, BCAT1, BCLAF1, BRCA2, CAPNS1, CCL5, CCND3, CCNL2, CD84, CDC45, CENPC, CEP68, CLCN7, CLU, CNOT6, CNOT8, CNPY2,
COL11A2, CPA2, CRIPT, DENND3, DHRS2, DNAJC9, DPYD, EAF2, EML3, ENSA, ETV5, GABPA, GOLGA2, GPR135, HFE, HSPH1, IGHM, KARS1, MELK, MIA2, NCK2, NPRL3, NR4A2, NRG1, PFKL,
PIK3R3, PRPF4, PSMA7, PTMA, SMC4, SPEN, UGDH, XBP1, ZNF787, ZNHIT3, ZRSR2, ZSCAN12

Gene list: CPC006 PL21 6H-bibr1532-80.0
